Caffeine
Homo sapiens, Enrichr library LINCS L1000 Chem Pert Consensus Sigs

Set type: genes differentially expressed after treatment with a drug or compound
Resource: https://maayanlab.cloud/sigcom-lincs/#/Download

Up-regulated or higher (245):
ABCG2 ADAT1 ADD3 ADGRF5 ANKMY2 ANKRD6 ANP32E ANXA6 AQP1 ARG1 ARL5A ASCL1 ASPN BARD1 BBOX1 BCHE BPI BRD2 BRIP1 BUB1 CAB39 CALD1 CAMP CAPN3 CAV1
CBFB CCND2 CCNF CD200 CDH19 CDKN3 CEACAM8 CENPU CEP55 CFDP1 CHD9 CHEK1 CKS2 CMC2 COCH CRISP3 CST7 CTSK CUTC CXCL12 CYP4A11 CYP4F3 CYP7A1 DBI DCUN1D4
DEFA4 DHRS2 DHTKD1 DIAPH2 DLD DLGAP5 DLX2 DTL DUSP22 EFNB2 EIF4G1 ENPEP ERG ESD EXOSC8 FABP1 FABP7 FAM107A FAM111A FAM162A FANCI FBXL12 FBXO11 FBXO5 FERMT2
FIS1 FXYD6 G0S2 GALNT3 GEM GGA1 GGH GINS1 GINS2 GNAI3 GNAS GPATCH8 GPM6B GPX3 GRIA2 HAT1 HDGFL3 HEY1 HIBCH HILPDA HMGB1 HMGN2 HMMR HNRNPA3 HNRNPL
HPGD HSBP1 HSP90AA1 IARS2 IDI1 IGF1 IGF2BP3 IGFBP5 IL33 ITGA6 ITM2A ITM2C KCTD3 KIF14 KIF15 KLHL23 KYNU LONP2 LRRC17 LTF LUM MAP7 MAPK13 MAPKAPK2 MATN2
MCM10 MCUR1 METRN MGAM MGP MMP8 MMP9 MNAT1 MPO MREG MRPL57 MSL1 MSLN MSRA MSX1 NAB1 NAMPT NAP1L2 NBPF10 NCAPG2 NCOA1 NDC80 NKX2-2 NMB NQO2
NRCAM NRN1 NUP153 NUP85 NUSAP1 OGA OGN PAH PALLD PBK PCK1 PCLAF PDLIM1 PDLIM3 PGAM1 PJA2 PLIN2 PLN PLP1 PLSCR4 PMEL PMP2 PMS1 PNISR PNN
POLE2 POLG2 PPM1D PRG2 PRIM1 PRKD3 PSD3 PSMD6 PTGER3 PUF60 QPRT RAB27A RAD23B RBL2 RBM34 RETN RFC3 RFC4 RFC5 RGS5 RHOB RNF138 RNF167 RPA3 RRAGD
RRM2 S100B S100P SCUBE2 SELENOP SEMA6A SHTN1 SLC25A46 SMARCA1 SMC1A SMC2 SORBS1 SORD SORL1 SOX11 SPARC SPARCL1 SPC25 SRBD1 STEAP1 STON1 SUCLG2 SULT1E1 TACSTD2 TAF9B
TDP2 TIPIN TMEM106B TSPAN13 TSPAN7 TTK TYRP1 UBE2C UBL3 UGCG VRK1 WAC WASL WEE1 WWOX YME1L1 ZMYM5 ZNF395 ZNF410 ZWINT

Down-regulated or lower (249):
C4BPA, GJA1, PRSS8, LMAN2, DDX3Y, SLC1A4, EHD2, NBL1, COG7, IFI44L, KDM5D, BDKRB1, LDOC1, SOAT1, HSPA4, TMC5, EXT1, WIF1, KRT7, ASS1, EFNA5, INA, ZEB2, PITX1, BSG,
HACD2, ADCY7, TIPARP, PRKAR2B, ADAMTS1, P4HB, SPOCK1, CEMIP, TWIST1, TRIB2, PPL, CPA4, ABCC1, CHST3, GABARAPL1, EPB41L3, EPS8L2, TBC1D8, R3HDM4, DUSP1, TENT4A, IDO1, CST1, DNAJC6, PPP1R3C,
SEMA3F, ASNS, PLCB1, KCTD12, ALOX5AP, GABRE, CDH11, CSTA, TIMM22, THBS1, OASL, DEFB1, TMEM259, MYRF, PPFIBP2, CST4, FBLN1, CAMKK2, TBC1D2, EREG, FSCN1, DHCR24, APLP2, OSBPL10, FOXF1,
BTBD3, TBC1D9, FTH1, S100A9, PMP22, RIN2, HS3ST1, UBB, DAP, MMP7, ODAM, TNS3, PFKM, LBH, DNAJB6, FXYD2, NR4A2, CALR, SSBP2, TMPRSS3, RTN1, DRAM1, PPP1R13B, LRRC8D, SERPINB9,
KRT17, CA2, LAP3, DHRS3, FST, TGFBI, ATP9A, GLIPR1, CX3CR1, LYZ, GNAI1, TM4SF4, MX2, GDF15, NFATC4, NUPR1, SPINT1, CRYAB, IGFBP6, KRT18, CFD, PAPSS2, NAPA, NNMT, CYBB,
SPON2, TBL1X, SPINK1, ELF3, TNFAIP2, PLAC8, REG1A, MCTP1, CHAC1, TF, PLD3, HOXB6, RBM3, ROGDI, STC2, CITED2, NIPAL3, TMEM123, KCNJ2, SLC7A11, TPM2, MID1IP1, PDGFRA, PMM2, PGRMC2,
NAV2, STK39, SLC12A8, BPIFA1, SCNN1A, EZR, NFKB2, GPR183, SPP1, GPRC5A, GABRP, QSOX1, MX1, DMBT1, P4HTM, ITGA5, PLPP2, PTS, SLC38A1, ATP2B1, CD37, SDC4, PSAP, GOLM1, EPHA2,
OLR1, MGLL, GCNT3, CAPN1, SIX2, RPS4Y1, TPD52L1, FGFR1, PRKCQ, KAZN, GBP2, HOXB2, IKZF1, FUT1, BMP4, MCUB, SLCO2A1, AMIGO2, EIF1AY, SEL1L3, KCNN4, IL7R, TOR4A, RNASE1, ADRB2,
SLC12A2, TFF2, ACSL1, STMN2, TLR4, VCAN, FLNA, CLTB, SLC15A3, MMP1, SLC39A8, MAOA, TIMP2, NETO2, SYBU, BEX1, PIEZO2, NXN, BST2, CD40, FADS3, PLAAT3, POLR2I, CA12, WWC1,
SLC34A2, TRIM29, TIMP1, CARMIL1, AXL, XAF1, ADCY9, SNAP25, PSAT1, RGS10, CST6, TYMP, TOX3, GDE1, P3H2, RGS4, BICC1, MAMLD1, TM4SF1, MUC5B, SIRPA, SBNO2, MAP4K4, WASHC5
